Organism: Homo sapiens
Source: Harmonizome dataset CM4AI KOLF21J CRISPRi Gene Perturbation Atlas
Set type: gene perturbation
Association: gene-gene perturbation associations by differential expression of gene A following perturbation of gene B
Measurement: gene expression by RNA-seq

Increased expression (240):
CIROZ CLDN9 AKNAD1 SOSTDC1 CTSF TPH1 ANKFN1 GLYATL3 GUCY2D CXCL1 IL33 PECAM1 LIX1 LPA PATE2 BNIP5 LRRC8C-DT EVI2A SFTA2 RBBP8NL P2RY2 RGS8 FGFBP2 FMR1NB NR4A3
NYX S100A14 TDO2 PGBDF AADACL4 OR2B2 CRISP1 SSTR1 HES7 CD96 ZACN ENTHD1 PRELP AKR1C2 CELA3B PLIN4 TNNI2 SOX1 LRRC55 MAGED4 SOWAHB MUC22 SPDYE11 LGI1 HBM
CRYGA MMP20 CPB2 SIGLEC1 RFPL3 FETUB ADAMTSL5 ASB12 DIRAS3 PBOV1 SHCBP1L GPR26 SLC23A3 LGALS4 MDFIC2 GIPC3 ARX ARVCF GPR35 CXCL13 FOXN4 SLC2A2 SMPX ASB5 STING1
P3R3URF CD8B2 H4C14 CFAP276 CPHXL CFAP107 DNAAF6 CATSPERZ MSANTD5 GUCY1A1 MYEOV IMPG1 ARMCX5-GPRASP2 IRF8 PCDHB13 ZNF436 CPNE6 ZNF98 SLC22A16 SYCP2 ACR TSSK4 CBLN3 NR1I3 GATA1
BEST3 OPN5 BARX2 ARMS2 SPDYC TBX3 MYH13 SCRT1 TSHB CLRN1 PLA1A NUTM2F LST1 KLK7 CPSF4L HK3 HHIPL2 HLA-DQA1 LRRC74A TF APOL1 IL10RA HTR4 ANKRD53 CDH17
WDFY4 ACSM5 CSTA CLDN34 SPATA3 CNTF MR1 RFPL1 NIM1K CABP7 RGCC ZCCHC10 P2RX1 ERMN AKR7A3 PDCD1 RUFY4 TEX36 TGM3 UBE2NL ALDH3A1 CPN2 OR10G3 CD22 ADAM18
IRX1 CXorf58 MAST1 VMO1 LVRN TMC3 LY6G6C LGALS2 CCR10 PASD1 PRH2 PRSS37 AHSG SLX1B SH2D1A ZNF648 VWC2L KCTD4 ICAM2 ASCL3 C6orf118 OIT3 GFPT1 POU3F4 SPIN4
TMEM219 ABCA13 A1CF DLK1 TSFM FBXO25 SCT NPR2 AP3B1 PDLIM7 MFNG EDC3 TPRN TAF11 RPGRIP1 P2RX7 TAS2R30 CEP128 KLRD1 MARCHF2 NUP50 SGSH RAB3D SLC35E3 B4GALNT3
ZNF146 DGKI AP3D1 DCLK1 THRSP VIT CARM1 ERV3-1-ZNF117 CAPS2 BTN3A2 SPMIP2 ADGRL2 BZW2 NQO1 DNAL1 FBLIM1 USP49 NTM WNK3 GIT2 IAH1 R3HDM4 RARG UBR4 NUP205
RAD51D LRRC27 ENTREP1 TAB1 RAI1 HRC RHOQ PTPN3 PPM1E RYR3 TRANK1 TSPAN2 SLC6A8 WDR41 ROBO2

Decreased expression (94):
ITLN2, UROS, XKRX, WFIKKN1, BRINP3, TP53INP2, NALCN, PUS7L, ODAD1, FADS6, CASS4, OSGIN1, OR10A2, GPRC5A, C18orf63, GALNT9, HRG, FGF9, TLDC2, PODNL1, PTH2, PANO1, LONRF2, AANAT, KRTAP5-11,
ANKS4B, DRD4, DRD2, SLA, KLF4, GPR149, LHX5, DGAT2L6, C11orf91, TMEM127, GCN1, MBLAC1, HYPK, NPIPA5, LINGO1, COMMD3, SIK1, SLC25A22, DGCR6L, IGHMBP2, PEX10, EGLN3, CRACR2B, PDP1, FAM8A1,
NOP14, MORN3, WLS, RNASE1, SCO1, MISFA, TNFRSF11B, NAALAD2, COMTD1, CCND1, MEX3A, DYNLL1, UBAC2, H4C11, SV2B, ADI1, CFTR, MSR1, LDLRAD4, SERPINE2, ERLIN1, HMGXB3, SELENBP1, PPOX, FLRT3,
CFAP144, IQUB, SERPINB4, PNCK, ACMSD, COLQ, REXO1, MALT1, MAU2, NAALADL1, MTURN, ACTA2, C2orf80, C1QTNF12, CAVIN1, ABCB1, DENND2D, ADGRG1, FAM222A

Gene set: SOX15
SRY (sex determining region Y)-box 15. This gene encodes a member of the SOX (SRY-related HMG-box) family of transcription factors involved in the regulation of embryonic development and in the determination of the cell fate. The encoded protein may act as a transcriptional regulator after forming a protein complex with other proteins. [provided by RefSeq, Jul 2008] (NCBI Entrez Gene Database, 6665)
